AA-14-VK39_0.1uM
Homo sapiens, Harmonizome dataset NIBR DRUG-seq U2OS MoA Box Gene Expression Profiles

Dose=0.1uM, N-[4-[[(2S,3S,4R,5R)-5-(6-aminopurin-9-yl)-3,4-dihydroxyoxolan-2-yl]methylsulfanyl]butyl]-N-[[3-(4-chlorophenyl)phenyl]methyl]-3-methyl-3-(2,4,5-trimethyl-3,6-dioxocyclohexa-1,4-dien-1-yl)butanamide (Novartis, 137333447)

Link: https://pubchem.ncbi.nlm.nih.gov/compound/137333447
Set type: drug perturbation
Association: gene-drug perturbation associations by differential expression of gene following drug perturbation
Measurement: gene expression by RNA-seq

Increased expression (3):
TMEM258, DRD2, FAU
